IRF1 OE MOUSE GSE6505 CREEDSID GENE 2076 UP
Mus musculus (genes given as human orthologs), ChEA3 benchmark signatures

Content: genes that go up after a single transcription factor is knocked out, knocked down or overexpressed (GEO study)

Genes (292):
RPL7A, UCK2, PPA1, DCUN1D5, POLR2F, SNRPD2, RANBP1, RPS27A, PTMS, PARL, RSL1D1, MCM7, HDGF, EIF1, BIN1, ETHE1, SF3A2, FKBP4, COX7A2, TPI1, NPM1, ELAVL1, LSM4, TOMM5, PSMD3,
CARM1, CFL1, GTSE1, VARS1, MAP2K3, POLR2M, ANAPC5, RAC1, HSPD1, ELOB, RPL37A, JMJD6, SNRPE, SFT2D1, PSAT1, BANF1, KPNB1, EIF3L, RPL13A, PDHA1, UQCR10, LDHA, UTP4, LY6E, NDUFB8,
RPL3, RPL10A, UQCRC1, HPRT1, SNRPG, SDHD, RPS26, IARS1, HADH, FKBP1A, PGLS, LBR, MARS1, CDC37, MOGS, CCT7, SLC25A39, PURA, TUBB6, RPL39L, LSM7, PPP1R14B, ATP5F1C, IMPDH2, TOMM40,
NDUFB2, MCM5, CDCA7, ACSL5, CPSF3, SLC2A1, MDH2, H2AZ1, GSR, ATP5PO, ANLN, BIRC5, UBTF, NUTF2, NUP62, EIF2S1, DYNC1H1, ADSL, TCOF1, PSMB10, GAPDH, YBX1, UBAP2, CS, SRRT,
COG6, LRPPRC, MBD3, UBA2, TUBA1C, SCARB1, NUCLEOLIN, UQCR11, RANGAP1, GLRX3, CYC1, ATP1B3, RPL23A, RPL36, KMT5A, BAX, SFXN1, PRPF8, SLC7A5, ALYREF, ABCE1, RPL8, UQCRC2, MRFAP1, SNU13,
HSPA8, SIVA1, PABPC4, CISD1, EIF3D, NOMO1, NDUFA5, PLK3, ANP32B, CDK2AP1, RPL34, SRSF9, MCM3, COL6A3, FAM162A, GSK3A, NDUFV1, CCT4, NDUFA9, GPS1, PSMA3, RPL18, PUF60, CSNK1G2, BMI1,
RPS6KA4, HAT1, PPIA, NOP10, PSMC6, CDK1, NHP2, TIMM17A, PCNA, LRRC59, AP1S1, RPA1, SOD1, STOML2, PPM1G, RPS3, RFC2, HSP90AB1, PTMA, NOP56, CORO1C, GARS1, ACO2, RPL22L1, PRDX1,
HSD17B10, ASNS, TMEM97, TKT, ARHGDIA, BZW2, AKT1, RAN, RUVBL2, COX7C, TIMM23, MRPL12, SSRP1, GSPT1, UBE2V1, EIF3G, CCNB2, YWHAZ, RNPS1, FASN, PRDX3, IMP3, SUMO1, LARP1, RAD23B,
NDUFB5, HMGA2, MCM4, PLP2, RPL5, EIF3C, TMPO, RRS1, SRSF2, MICOS10, ALDOA, TUBG1, ATP5F1A, MRPS34, HSPE1, DSCAML1, POLD2, PCBP1, CCT5, PKM, HSP90AA1, KIF22, CDK4, RAP1GDS1, EEF1A1,
PGAM1, NOP2, NFIC, PHB2, TIMM13, G3BP1, SNRPB, GSTP1, GNAS, INTS5, BAG2, SRM, MRPL18, MRPS14, EWSR1, LMNA, MARVELD1, SUCLG1, EPHX1, TRIM27, EIF3B, PSMA2, CDT1, TSPO, CDC20,
GART, AHCY, PGK1, PMF1, EEF2, TOP2A, TRIM28, PSMA7, ATF4, PARK7, TRADD, SLC6A9, U2AF2, TK1, KCNN4, RPS10, TAF10, CKS2, DNAAF10, RPL19, H2AC6, FBL, IFT88, RACK1, EIF6,
HINT1, GFER, PSMB3, IFRD2, CCT3, HMGN1, PSMA4, RPL27A, NDUFAB1, PDCD5, RABGGTB, PSMA6, PTPA, POLR2G, UQCRQ, AZIN1, EIF4A3
